# Nalm Nalm6 Bko Hets GSE148137 1

Organism: Homo sapiens
Source: Enrichr library RNAseq Automatic GEO Signatures Human
Set type: genes differentially expressed between conditions of a GEO RNA-seq study

Up-regulated or higher (250):
ABCA5, ABCB4, ABCG2, ABR, ADAMTS10, ADGRB2, ANKRD18DP, ANKRD9, ANOS1, ANXA2, AP000769.1, APLP2, APOBEC3B, APOBEC3H, ARHGAP6, ARL4C, ASS1, ATP8A1, B4GALNT3, BACE2, BCL6B, BEND7, BRME1, C1orf54, C7orf57,
CACNA2D4, CARHSP1, CARMIL2, CC2D2A, CCDC14, CCM2L, CCNE2, CCNG2, CD300LF, CD58, CD96, CDK2, CDKN1A, CELF5, CEP57, CFAP70, CHD5, CHRDL1, CIART, CLEC11A, CLEC12A, CLEC2D, CMAHP, CMPK2, CPNE2,
CRACR2B, CRAT, CROT, CSMD1, CTDSPL, CTSG, DAPP1, DCLK2, DDB2, DEF6, DMC1, DTX4, DUSP1, DUSP6, ECM1, EFEMP1, EIF4E3, EMP2, EOGT, ERI2, EVPL, FAM111B, FAM13A, FAM153CP, FAS,
FCGR2A, FCGR2B, FECH, FERMT2, FGFR1, FHIT, FLT1, GDNF, GFI1, GFRA1, GOLGA8S, GPCPD1, GPR137C, GPR176, GPR18, GPRC5C, GSN, GZMA, GZMK, HAP1, HHIP, HSH2D, HVCN1, IGFBP4, IL1B,
IL2RG, IRAG2, ITGA6, ITIH3, KALRN, KCNG1, KCNK10, LACC1, LAMP5, LBH, LCK, LDAF1, LGALS9, LGR5, LHFPL2, LILRA2, LILRB1, LIMCH1, LPAR6, LPXN, MACROD2, MAN1A1, ME3, MGAT5B, MICAL1,
MRC2, MTSS2, MVB12B, MX1, MYBL1, MYORG, NDRG1, NECTIN1, NEURL1B, NHSL3, NKAIN4, NKG7, NLK, NMT2, NRBP2, NTN1, OAS2, OPTN, OSCAR, P2RX1, PABIR3, PADI4, PAQR8, PBXIP1, PHACTR3,
PHLDA1, PIK3R5, PLSCR1, PRKAR2B, PRKCH, PRUNE2, PTGDR, QRSL1, RAB15, RAB27B, RAB31, RAPGEF3, RASEF, RASGRP1, RASIP1, RCBTB1, RETREG1, RGS9, RNF182, ROR2, RP11-726G1.1, RP11-75L1.2, RP11-949J7.8, RRM2, S100A1,
SANBR, SBK1, SCAMP5, SEMA3F, SEPTIN3, SEPTIN5, SLC15A2, SLC16A2, SLC26A9, SLC46A3, SMIM24, SNX16, SOX13, SPECC1, SPSB1, SPTLC3, STARD4, STAT5A, STK32B, SULF2, SUSD1, SWAP70, SYPL1, SYT11, TASL,
TCEA3, TCF19, TGFA, TGFBR1, TIMP2, TJP2, TMSB4Y, TNFRSF1A, TNFSF4, TNS3, TOP6BL, TPST1, TRAF3IP3, TRIM22, TSC22D3, TTF1, TUB, TYRO3, UBASH3B, ULK2, VDR, VNN2, VSIG10, YPEL5, ZAP70,
ZC3H12D, ZCWPW1, ZFP28, ZFP30, ZMAT1, ZMAT3, ZNF10, ZNF114, ZNF266, ZNF274, ZNF283, ZNF331, ZNF385A, ZNF423, ZNF439, ZNF443, ZNF461, ZNF530, ZNF569, ZNF682, ZNF704, ZNF83, ZNF85, ZNF93, ZNRF1

Down-regulated or lower (250):
ABCA2, ABCE1, ABCF2, ABLIM1, AEN, ALDH18A1, ANKRD27, AP3S2, API5, APLN, ARID3A, ARMCX5, ASB7, BCL7A, BCS1L, BMS1, BTBD6, CBFA2T3, CBR1, CCDC78, CDV3, CH507-9B2.5, CHORDC1, CHSY1, CLIP2,
CLUH, CNN2, COA7, COL8A2, CPS1, CS, CSK, DARS2, DDN, DDX10, DDX18, DENND4C, DENND6B, DESI1, DHX37, DIPK1B, DNAJA3, DPAGT1, DPH2, DYNC1I2, EARS2, EFL1, EHD1, EIF2B5, EIF3C,
EIF4G1, EIF4G3, ELK3, ELOVL6, ERVMER34-1, ESPN, ESR1, EVI2A, FAM53B, FAM78A, FARSB, FASTKD4, FBXO21, FCRLB, FER, FKBP11, FKBP4, FMC1-LUC7L2, FPGT, FTSJ3, GAB1, GALK2, GJA3, GMEB1, GNPNAT1,
GOLGA2P10, GOLGA2P7, GOLGA6L9, GP5, GPER1, GPR146, GPRASP1, GPRASP3, GRWD1, HDAC9, HK2, HSPA1B, HSPA8, HYOU1, IDE, IDS, IL16, IPO11, IPO4, IRAK1, KCNJ12, LAMA5, LDHA, LIN7C, LINS1,
LMAN1, LRRC59, LZTR1, MAML2, MAP2, MEF2A, METRN, MIEF1, MIER2, MOGS, MPZL1, MRPL35, MTDH, MTMR1, MTREX, N4BP3, NAA15, NAF1, NAT10, NBPF15, NEIL2, NGRN, NLN, NOCT, NOL6,
NOP2, NSMF, NT5C, NUCLEOLIN, PALD1, PAPOLA, PDE8A, PDIA4, PFKM, PIEZO1, PIF1, PIP5K1C, PLAGL1, PLEC, PLEKHA1, PLK1, PMEPA1, PNPO, PNPT1, POFUT4, POLG, POLR1B, POLR1G, POLR3B, POLR3G,
POLR3H, PPM1H, PPP6R1, PRC1, PRCC, PRKACB, PRKAR2A, PRKCZ, PRMT2IP, PROSER1, PSD4, PSME3, PTBP1, PTMS, PTPN21, PUS1, PUS7, PWP2, PYCARD, PYCR1, RAB39B, RABGAP1L, RABL3, RBSN, RFC3,
RGS16, RGS19, RIBC2, RIOX2, RPL22L1, RPL7L1, RRP12, RUMY1, RYK, SACS, SAPCD2, SARM1, SATB2, SCLY, SEMA4B, SLC17A9, SLC2A5, SLC30A1, SLC33A2, SLC39A14, SLC43A2, SLC4A11, SLC5A6, SMAD1, SMAD7,
SMYD5, SND1, SOCS2, SPP1, SRP68, STARD5, STIP1, STMN3, TCEA2, TCEAL9, TFCP2, TIE1, TMED7, TMEM150A, TMPRSS6, TOP1, TOP2B, TPCN1, TRIM65, TRPM2, TSLIG3A, TSR1, TWNK, UAP1L1, UBE2O,
UNC13B, UNC45A, UTP14A, VARS1, VEGFA, WDR12, WDR3, WDR43, WDR73, YOD1, ZNF202, ZNF276, ZNF43, ZNF432, ZNF512B, ZNF573, ZNF580, ZNF585B, ZNF592, ZNF626, ZNF692, ZNF707, ZNHIT6, ZSCAN18, ZSCAN2

Study: GSE148137
